Gene set: AB-68-SC09_10uM
Species: Homo sapiens
Database: Harmonizome dataset NIBR DRUG-seq U2OS MoA Box Gene Expression Profiles
Description: Dose=10uM, Bicifadine, Norepinephrine Transporter (NET) Inhibitors;NMDA Antagonists;Serotonin Transporter (SERT) Inhibitors targeting SLC6A2, SLC6A4 (Novartis, 47953)
Link: https://pubchem.ncbi.nlm.nih.gov/compound/47953
Set type: drug perturbation
Association: gene-drug perturbation associations by differential expression of gene following drug perturbation
Measurement: gene expression by RNA-seq

Increased expression (2):
- MT2A (metallothionein 2A)
- PPDPF (pancreatic progenitor cell differentiation and proliferation factor)
